# ethoxyquin

Organism: Homo sapiens
Source: Harmonizome dataset LINCS L1000 CMAP Chemical Perturbation Consensus Signatures
Set type: small molecule perturbation
Association: gene-small molecule associations by differential expression of gene following small molecule perturbation
Measurement: gene expression by L1000 assay

A quinoline that is 1,2-dihydroquinoline bearing three methyl substituents at position 2, 2 and 4 as well as an ethoxy substituent at position 6. (Chemical Entities of Biological Interest Ontology, CHEBI_77323)

Increased expression (3):
- TOMM34 (translocase of outer mitochondrial membrane 34)
- OSGIN2 (oxidative stress induced growth inhibitor family member 2)
- CALU (calumenin)

Decreased expression (6):
ZMYM2, IFNAR1, EPHB2, SKP1, EYA2, USP6NL
